# ZFX (DataSet_01_157)

Organism: Homo sapiens
Source: KnockTF
Method: differential expression after knockdown or knockout of a transcription factor or cofactor; direction is not given

Most changed genes, in the source's order (500):
IL1B, C3, MGP, DIRAS3, TNFAIP6, ANXA3, IGFBP5, SERPINB2, CYRIA, CXCL12, GBP5, FST, TIE1, KYNU, LCP1, CTSS, IL1A, FGF1, CXCL10, SRGN, PLAAT4, SERPINA1, GBP4, FAP, SMOX,
ACADSB, PHLPP2, HTR1D, MX2, DENND10, ODAPH, PMAIP1, HAS2, MMP7, CPA4, ALOX5AP, NCF2, HLA-DQA1, DENND1B, OLFML3, IFIT2, AIM2, MCTP1, LRIG3, SCG2, AFAP1L2, FGF5, GPR132, FMO3, GPRC5B,
FAM133A, TUFT1, ZC3H12C, EIF5A2, TNF, GBP2, GULP1, EFNA1, FERMT1, BICC1, PRKCH, DENND2A, ALDH2, ATP9A, ZFX, SLC46A3, GPR85, PRRX1, C1S, FZD6, CALHM5, JUP, CDCP1, GALNT3, SCG3,
MAPRE3, TSPAN15, NLRP3, TGFB2, ACTG2, SLC4A8, SPP1, DYNLRB1, SNX15, RSAD2, MAP1A, COXFA4L3, CREB3L1, PKIA, KIAA0040, LYZ, IGFBP3, TNFSF10, AMTN, CCL5, TP53INP1, SUGT1P1, GPC4, KCTD16, FGF2,
OLFML1, LONRF1, CASP1, ACTN2, MYO5C, ANKRD46, BDNF, SEC61A2, B3GALT5, PLAU, SLCO2A1, CCDC88C, FKBP14, KIF5C, CSPG4, MGAT4A, PARVG, XAF1, LRRC41, EVI2B, HTR7, ANXA8, DAPK1, NF2, FLNC,
OR2L8, ACTBL2, AOAH, SOD2, DHX58, BDKRB1, STX3, SPTLC3, SLC16A13, ZNF483, ESX1, NOX4, EPAS1, DNAJC18, JCAD, DOK4, TGFBR3, ZNF652, TFR2, TSHZ2, ACSS2, LAMB3, IFIT3, EPHA5, LYN,
RAB15, CYP4X1, PKNOX2, RECK, TMEM156, PDPN, PCTP, IKBKE, KLK6, NEFL, CEACAM1, MDM2, DGKA, SLC16A4, FLNB, HEG1, C1QTNF1, BSDC1, SNTB1, TSPAN2, DHRS3, AIG1, NPPB, ULK2, EEIG1,
PLAC8, NUAK2, MSC, ACO1, DDR2, DOCK9, RAB27B, SV2A, RTL1, SEMA3A, PLPP3, FHOD3, TNFAIP3, CYFIP2, B3GALT5-AS1, DDX25, GADD45B, UBE2J1, TNFSF4, IFIH1, LRRN3, BHLHE41, DYNLT1, ZFP30, RNF152,
DDIT4, TLCD4, PLAT, C1orf21, PIK3CD, IFIT1, TMEM171, PRELID3B, ESM1, CD274, POSTN, ARHGEF40, FBXO32, CYP2J2, MID2, ABCB4, ADAMTS1, OTUD1, SIX1, MIR181A2, LACTB, MR1, PRLR, INA, ABAT,
FURIN, TGM2, TP63, BMP5, PAX3, TDO2, MID1IP1, ZNF814, TESK1, ITGB3, PLCB1, URGCP, ETS2, MEOX1, WFS1, GLIPR2, MRPS23, SLC22A15, CTPS2, PRSS3, IFFO2, DDX60L, GPC6, CMKLR2, TWSG1,
PDE5A, LOXL1, ROS1, RGS2, FZD3, M6PR, ETNK2, DSE, RBP1, DKK1, CLDN1, MPDU1, KRT8, TRANK1, PROK2, KLHL4, APOLD1, TNFAIP2, BLTP3A, OR5B21, MYPN, SNORD45C, CCKAR, ADAM15, EXT2,
MED19, FAM169A, FHIP2A, GNA12, PECAM1, CLSTN2, MYH10, MIX23, SNORD113-4, DDAH1, KCNN3, EHF, WNK4, B3GNT5, NRP2, CYP2U1, PCSK1, HGSNAT, EBF3, ACSF2, TOX, PDGFA, CXCL11, GADD45G, SNORD114-3,
CADM1, CASP7, PAK3, SCN3A, ZNF704, EBI3, ZNF367, EMP2, TFEC, PPP4R4, MKX, ENO2, PDZD2, PATJ, MX1, ADAMTS9, CEP97, UACA, CLDN11, CHRNA9, RNF38, ANKRD1, LHX1, PTPRJ, SLC40A1,
PNPO, SLC17A5, SNORD114-2, ADGRB2, SERPINA6, JAKMIP2, GSDME, ME3, ZNF189, ANKRA2, RASSF2, KLHL15, TIMP3, CYP3A5, SESTD1, CSF1, MAP3K1, IFITM1, SLC66A1, TEK, PDE10A, SLC2A6, ABTB2, TLR3, SLC39A6,
CAB39L, ADRM1, RFX8, NECTIN2, CCNQ, HAVCR2, ZFP92, LINC02915, NHSL2, LRIG1, STRADB, EPS15, PIGA, PHKA1, CSF2, CANT1, INVS, CNOT9, ZNFX1, SAMD4A, INHBA, SAMTOR, ANPEP, ACTA2, CAVIN1,
PLXNC1, ERAP1, RHEBL1, B3GALNT2, MED12L, CD81, ID2, VCAM1, KLF12, LRP1, STARD10, RIGI, SNORD1A, CRISPLD2, TNFSF18, RAB27A, LAPTM5, TFAP2C, PIERCE1, COL3A1, SLC39A14, INSIG1, PDZK1, SORBS2, GPAM,
AOX1, MYO5B, SQOR, PRKCB, PTX3, KHNYN, C19orf12, EIF2AK4, DIPK1B, ANGPTL2, SULT1B1, SNCAIP, PUDP, SNORD114-26, PPP2R3A, HSPA12A, ZNF528, GLT1D1, NTM, ECM1, PRDM1, APOL6, TCEA2, SLC1A4, CD163L1,
IRF1, LFNG, LMBR1L, TBX5, PDLIM4, SFXN4, ADAMTS12, SLAMF7, ZC3HAV1, RETREG1, VPS25, DAP, RNF32-DT, KRT80, PPP2R1B, RRM2B, MAGEB2, DICER1, HSP90AB3P, FNIP2, IDH2, CAPG, ARHGAP15, MOCOS, VAT1,
MMD, SLC35D2, TMEM176A, NSD1, CNOT6L, NTN4, ODAD4, LOC100128398, ATP8B1, CHD6, SDC4, SAMD9L, ZDHHC1, EPB41L5, HOXA3, POLQ, DHTKD1, GYG2, NDRG2, MPP4, CYB5R3, EXOC6B, CHORDC1, SEPTIN6, CTSZ,
SLC49A4, DYSF, GPD2, DLK1, IKZF1, CHRAC1, TAGLN, PIM1, AKAP5, TSPAN12, RERG, LOXL3, EFEMP2, SNORD114-6, SLC37A1, PKD1L1-AS1, PELI1, UCA1, IFI6, LOC339803, BGN, ST3GAL4, ZNF43, FBLN1, SOCS1
